GSE166920 6 V 2 ADALIMUMAB HUMAN
Homo sapiens, Enrichr library RummaGEO DrugPerturbations 2025

Study: GSE166920
Set type: genes differentially expressed after treatment with a drug or compound
Resource: https://rummageo.com/

Up-regulated or higher (762):
ABI1, ABRAXAS2, ABTB2, ACOD1, ACOT9, ACP2, ACP7, ACSL1, ACSL4, ACTN4, ACTR1A, ADAM19, ADAR, ADGRE1, ADORA2A, ADPRS, AGER, AGPAT3, AIDA, AIFM2, AK4, AKAP7, ALAS1, ALDH1A2, ANKIB1,
ANKLE1, ANKLE2, ANKRD1, ANKRD13A, ANKRD22, ANKRD33B, ANTXR2, AP1S3, APOBEC3A_B, APOBEC3F, APOBEC3G, APOL1, APOL2, APOL3, APOL6, AQP9, ARAF, ARF3, ARFRP1, ARHGAP25, ARHGEF11, ARID5A, ARID5B, ARL2BP, ARL5B,
ARTN, ASS1, ATG3, ATP1B3, ATP5MF-PTCD1, ATP6V0A2, ATP8B2, ATXN7, ATXN7L3, AVEN, AVIL, AVPR1A, AZIN2, B2M, B4GALT4, B4GALT5, BACC1, BAG1, BAK1, BATF2, BATF3, BAZ1A, BAZ2A, BCL11B, BCL2A1,
BCL2L13, BCL3, BHLHE40, BLOC1S3, BLVRA, BLZF1, BMAL2, BTG1, BTN2A1, C17orf58, C1orf122, C1R, C1RL, C1S, C21orf91, C3orf38, C3orf52, C4orf36, C5orf15, C8orf48, C9orf72, CALHM6, CAPRIN1, CASP1, CASP3,
CASP4, CASP5, CASP7, CASP8, CASZ1, CBLN3, CBX6, CCDC50, CCDC9, CCL5, CCM2, CCM2L, CD274, CD38, CD40, CD44, CD48, CD70, CD80, CD82, CDC26, CDC42EP2, CDC73, CDK18, CDKN2B,
CDPF1, CELF1, CFAP161, CFB, CFLAR, CGAS, CHI3L2, CHKB, CHMP4B, CHMP5, CHST2, CIB2, CIMAP1B, CKAP4, CLCF1, CLIC4, CLIP1, CMPK2, CMTM6, CMTR1, CNDP2, COQ10B, COX17, COXFA4L3, CPEB2,
CR2, CRAMP1, CREB3L4, CRYBG1, CSF2RB, CSNK1G3, CSRNP1, CSRNP2, CSTA, CSTF3, CTNNBL1, CTSO, CUL1, CXCL10, CXCL14, CYB5R3, CYBC1, CYLD, CYP27B1, CYTH1, DAPP1, DBNL, DCK, DCLK3, DCP1A,
DCTN4, DECR1, DEK, DENND1B, DENND5A, DERL1, DESI2, DHX58, DNAJA1, DNAJB5, DNAJB6, DNAJC7, DOP1A, DOT1L, DPEP2, DPP3, DRAM1, DSE, DTX2, DTX3L, DUSP22, DUSP5, DYNC1LI1, DYNLL1, DYNLT1,
EDEM1, EDN1, EEF1AKMT3, EFL1, EHD1, EIF2AK2, EIF4ENIF1, ELF4, ELMO2, ELOA, ELOVL7, ENPP4, ENTPD5, ENTPD7, ENTREP3, EPM2AIP1, EPOP, EPSTI1, ERP44, ETV3, ETV3L, ETV7, EXOC2, EXOC5, FAM120AOS,
FAM177A1, FAM20A, FAM222B, FAM47E-STBD1, FBRS, FBXO6, FBXO7, FFAR3, FGD2, FGF22, FKBP2, FKBP5, FLOT2, FLT3LG, FNIP2, FOXN2, FPGS, FSD1L, FUBP1, FUT4, FYTTD1, G0S2, G3BP2, GABBR1, GABPB1,
GADD45G, GAK, GAL3ST1, GATA6, GBP1, GBP2, GBP4, GBP5, GCH1, GDI1, GFPT2, GJA4, GLIPR2, GNE, GNG5, GNS, GPBP1, GPC5, GPD2, GPR132, GRAMD1A, GRINA, GRIPAP1, GSDMD, GTF2B,
GTF2E2, GTPBP1, GTPBP4, GYPC, H3-3B, HAPLN3, HAX1, HCAR3, HELB, HELZ2, HERC6, HERPUD2, HES4, HIRA, HIVEP2, HLA-A, HLA-B, HLA-C, HLA-E, HLA-F, HLX, HPN, HPS5, HSCB, HSPB1,
ICAM1, IDO1, IER2, IER5, IFI16, IFI27, IFI35, IFIH1, IFIT2, IFIT3, IFIT5, IGF1R, IGF2BP3, IGFBP6, IKBKG, IL10, IL10RA, IL15, IL15RA, IL20RB, IL27, IL2RA, IL4R, IL7, ILRUN,
INSIG2, IPPK, IRF1, IRF2, IRF7, IRF9, ISG20, ISOC1, JADE2, JAK2, JAK3, KCNE1, KCNE5, KCNJ2, KCNK15, KDM6A, KIAA0040, KIAA1191, KIF1B, KIF5B, KIR2DL4, KLF6, KPNB1, KRT7, KYNU,
L2HGDH, LACTB, LANCL3, LAP3, LARP4B, LDHD, LDLR, LHFPL6, LILRA5, LIMK2, LMNB1, LNPEP, LONRF1, LRCH3, LRP12, LYN, LYSMD2, MAD2L2, MAGED2, MAP3K13, MAP3K5, MAPK11, MAPK1IP1L, MARCHF9, MARCKS,
MARK3, MARS1, MARVELD2, MASTL, MCL1, MCOLN2, MEAK7, MED10, MED13, MED13L, MED15, MEFV, MESD, METTL1, MFAP1, MICALL1, MICB, MIER1, MINDY3, MLLT6, MMAA, MMP12, MN1, MOV10, MPDU1,
MRPL40, MRPS18C, MSRB1, MT2A, MTHFD2, MUC1, MVP, MX1, MYD88, MYH11, MYH7, MYL5, MYO10, MYO1G, MYT1, NAPSA, NBPF8, NCDN, NCOA7, NDEL1, NDP, NECTIN2, NEMP1, NFE2L1, NFE2L2,
NFKB1, NFKB2, NFKBIA, NFKBIE, NFKBIZ, NIBAN1, NKX3-1, NLRC5, NMI, NOD2, NPLOC4, NRAS, NT5C2, NT5C3A, NUDCD1, NUP62, NUP98, OAS1, OAS2, OASL, OGDH, OGFR, OPTN, OSR2, P4HB,
PALM2AKAP2, PANX1, PARP10, PARP12, PARP14, PARP15, PARP3, PARP9, PATL1, PAX3, PCGF5, PCNX1, PCNX3, PDE4B, PDGFRA, PDGFRL, PDLIM5, PFKFB3, PGAP1, PHF11, PHLDA2, PI4K2B, PIM3, PIP4K2C, PLAA,
PLAGL2, PLAT, PLEKHG3, PLEKHM3, PLEKHO1, PLGRKT, PLSCR1, PLSCR4, PML, PMP22, PNRC1, POGLUT3, POLR1B, PPM1K, PPP1R10, PPP1R15B, PPP1R18, PPP3CC, PPTC7, PRCC, PRELID3B, PRKCD, PRPF3, PRRG4, PSD3,
PSMA1, PSMA2, PSMA3, PSMA4, PSMA6, PSMB10, PSMB2, PSMB4, PSMB8, PSMB9, PSMD12, PSME1, PSME2, PTGER4, PTGIR, PTPN2, PTPRA, PTPRJ, PTX3, PXT1, QNG1, QTMAN, RAB11A, RAB12, RAB29,
RAB2B, RAB35, RAB8B, RAMP1, RAP1B, RAP2C, RAPGEF2, RBCK1, RBMS1, RBMXL1, RC3H2, RDX, RELA, RELB, RFTN1, RFX5, RHBDD1, RHBDF2, RHBDL3, RHOG, RILPL2, RIMOC1, RIPK1, RIPK2, RNASEH2A,
RNF114, RNF144B, RNF19A, RNF19B, RNF34, RSAD2, RTP4, RUBCN, RUNX2, S100A11, SAMD9L, SAP18, SAP30BP, SAR1A, SBNO2, SBSN, SCAMP3, SCG3, SCO2, SCYL3, SDC4, SEC14L2, SEC14L3, SEC23B, SEC24A,
SECTM1, SELENOI, SELENOS, SERPINA1, SERPINB1, SERPINB7, SERPING1, SESTD1, SF1, SF3A1, SF3B2, SGPP2, SH3GLB1, SLAMF1, SLAMF7, SLC15A3, SLC1A2, SLC1A3, SLC25A22, SLC25A25, SLC25A28, SLC25A37, SLC2A6, SLC30A4, SLC30A7,
SLC31A2, SLC37A1, SLC41A2, SLC71A1, SLCO3A1, SMARCA1, SMARCA5, SMARCD1, SMCO2, SNRNP35, SNX10, SNX14, SNX27, SOCS3, SOD2, SOX5, SP100, SP140, SP140L, SPAG1, SPHK1, SPPL2A, SQLE, SQOR, SRC,
SREBF2, SRGN, SRI, SRRT, SRSF4, SSB, SSTR2, ST3GAL2, STARD4, STAT2, STAT3, STIMATE, STK17A, STK24, STK26, STOM, STRIP2, STX11, STX17, SYMPK, SZRD1, TAB2, TANC1, TANK, TAPBP,
TARS1, TBC1D22B, TBC1D9, TBK1, TDRD7, TENT4A, TENT5A, TFEC, TFG, TFPI2, TIA1, TINF2, TJP1, TJP2, TLE5, TLK2, TMEM140, TMEM170A, TMEM171, TMEM41A, TMEM41B, TMEM44, TMEM87A, TMPRSS13, TMSB10,
TMX1, TNFAIP2, TNFAIP3, TNFAIP8, TNFSF10, TNFSF13B, TNIP1, TNIP2, TNPO2, TOP1, TOR1B, TP53INP2, TPD52, TPM3, TRAF1, TRAFD1, TRANK1, TRIB1, TRIM11, TRIM21, TRIM22, TRIM25, TRIM26, TRIM5, TRIM56,
TRIM69, TRIP10, TRIP12, TRIP4, TRPC4AP, TRPM4, TSC22D2, TSFM, TTC4, TTC9C, TTI2, TUBB, TUBB4B, TVP23B, TXN2, UBA1, UBA6, UBB, UBC, UBE2A, UBE2E2, UBE2J1, UBE2L3, UBE2L6, UBE2N,
UBE2Q1, UBE2Z, UBE3C, UBP1, UBR1, UBXN2A, ULK2, UNC93B1, UPB1, USP11, USP15, USP18, USP25, UXS1, VCP, VEGFC, VMA22, VPS29, WARS1, WDFY1, WFDC3, WSB1, WTAP, XPO5, XRN1,
YME1L1, YRDC, YWHAG, ZBTB17, ZC3H12A, ZC3H7B, ZDHHC9, ZFHX2, ZGPAT, ZMIZ2, ZNFX1, ZNRF2

Down-regulated or lower (688):
NOAZFP, EPHB3, IER5L, ATRN, SNX5, CACNA2D3, FN3K, BOD1L1, SYT6, CATSPER1, FAM13A, GAB3, TMEM37, RAB42, ZNF704, MAP3K2, ADGRA3, ZNF641, HSD17B8, HAL, ARHGDIB, FGD5, TMT1A, FRMD4B, MXD4,
FUCA1, RNF125, DNMBP, ACACB, LOXHD1, MAN1A2, ATAT1, SORL1, PLXDC2, AGAP6, RAB3IL1, PRG2, FOCAD, IFT38, SETDB2, ZNF529, NCAPD3, DAGLB, DIS3L2, XPOT, TNFRSF11A, TCF7L1, ALOX5, GPATCH2L, MSRA,
MTOR, ZIK1, ATAD2, HPS3, SKI, NLRP1, CREB3L2, ZNF664, RBP1, SHLD2, TP53INP1, SH3TC1, TFAP4, ZZEF1, PDZD8, IFT80, TIMP2, NUMA1, HEXB, PALD1, ERLIN2, H2BC15, TMEM170B, SGSH, CEP131,
C1orf162, AGTPBP1, XYLT1, APMAP, SLC27A1, COQ2, AHNAK, ASAH1, EPHB6, FOXN3, SLC35F6, GAPT, RTL5, RTEL1, ATPSCKMT, PBX3, GCNT1, ABCB4, ZNF324, ACD, PIGN, GPAM, GRAMD4, CABLES1, PIK3IP1,
SSRP1, SP8, ZBTB44, STAB2, FLII, CYP20A1, ARHGAP9, RNF44, IFT140, CD163L1, FCF1, DOCK5, BAG5, LDB2, WDPCP, TBC1D9B, ATP7A, MYO9B, DNPEP, PYCARD, PYGL, PDK3, ZBTB25, FHOD1, CNNM3,
LYL1, PSRC1, GAN, RTL10, ZNF551, CLOCK, ACOT11, SH3PXD2A, NUDT5, SYAP1, WDR35, IQCE, RGS18, MBNL2, COL23A1, ZBTB4, ACE, CAMK1, CRYBB1, FCHO2, TBXAS1, JRK, GPHRA, PECAM1, TXNDC16,
SPIRE1, RNASE6, MMD, ZNF420, RNF138, NSD2, DTWD1, EFCAB7, PROC, STX10, FOXK2, INSR, HEMK1, GPCPD1, LONP2, ZNF331, FLRT1, CELSR1, TLR6, ENOSF1, TOMM20, DOCK1, CPA6, ATP6AP2, ZNF398,
TRERF1, CALM2, TSPO2, DEPTOR, MRC2, INPP4B, CEBPD, NCBP3, RASSF2, INKA2, JADE1, TMC8, CANX, PLA2G12A, PSMA7, DOCK2, ACP5, IFT122, PAPOLB, H3C7, PRRC2B, BLM, PHKA2, APPL2, MPPED2,
SMC1B, RSRC1, SLC37A2, NPL, ZNF106, RDH10, HADH, CBX1, FGD4, GNPDA1, ZNF416, SKAP2, REV1, ZMAT5, RNF168, AK1, ADGRB3, TMED10, KLF7, CCDC9B, HTRA1, ERCC6, SDC2, MS4A6A, MELTF,
SRPK2, ZDHHC7, CD302, WDR91, GATM, GOLGA6L2, APOBR, PLOD1, HDAC5, NHSL2, CD180, COTL1, HR, ANP32A, SLC22A5, ABITRAM, INPP5D, CIAO1, YPEL3, ADORA2B, CMPK1, NEXMIF, ZEB1, RIN3, TMEM129,
KCNAB2, CCSAP, SLC46A1, ZNF780A, ZBTB48, PGPEP1, KIAA1143, RAB33B, MAZ, ARB2A, TMEM243, ARL4C, IFFO1, CMTM7, STK32C, RAB4A, MBNL3, UBASH3B, KIZ, SLC46A3, PITHD1, PSIP1, WDR7, FCGRT, AIF1,
SLC46A2, ZNF616, TBC1D14, RMND5A, UBE3D, ARHGAP4, ZNF568, UHRF2, PDXDC1, MAN2A2, KCNE3, GGA2, ATPAF1, PPM1L, ACVR2B, TMEM178A, TET3, ARL5A, ZNF652, SGPL1, CAPN5, USP8, MNMIP1, IRAK1, BLVRB,
RNF130, EVI5, CD22, SELENOP, REEP4, LRRC4, MPHOSPH9, TBCD, RNF141, EPAS1, MTMR10, TANC2, HOMER3, FOS, GLYAT, TTYH3, DNMT3A, TUSC2, ZBTB37, DISP1, PCCA, SLC45A4, GALNT1, TSPAN15, CRTAP,
RAB3C, MPEG1, HS6ST3, NFIA, EEPD1, FBLN5, ADAMTS8, KIF7, AP2A2, HHEX, TIAM1, GRID1, VMA21, USF2, ADAMTS6, ZNF473, VPS26B, STXBP4, NCOR2, TRPV1, INPP4A, TMEM86A, GALC, RHOBTB1, PPP3CA,
PCNT, MLEC, APEH, ZHX3, TLE3, HECTD1, TCFL5, NUDT3, HLTF, ZFP36L2, BTBD2, CCDC106, SLC2A8, TGFBI, CD28, TMEM273, CLIP4, LMLN, HERC1, DENND4C, SATB1, ST3GAL6, ZNF548, MACROH2A1, ZNF395,
FAM168B, MRO, SMAD6, PMEPA1, ZYG11B, ATM, ABCD3, ZNF518B, TUFM, H2AZ2, TPP2, ARSG, PTPN18, ECHDC1, ZNF250, MS4A14, NISCH, LCLAT1, ASB9, TNFSF8, SLC9A2, IRAG2, WDR11, PDE6C, PTGFRN,
MROH7, POMT2, TAOK2, POLD1, PTGS1, SLC36A1, NPHP4, IFT172, TSHZ1, PFKFB2, NBAS, PIK3R1, GOLIM4, SLC23A1, PSPN, SNX24, LAMTOR4, PAQR4, JAML, SOCS4, CERK, ANKH, NLRP11, TPCN1, TBC1D5,
DHX32, ADORA3, BAIAP2L2, IL16, C1D, UQCC5, AMY2A, LAPTM5, TNRC6B, ELMO1, EYA2, ATG16L2, OR52N2, GABPA, ANKMY1, CBX5, PPAN-P2RY11, MBTD1, LMTK1, PAQR5, FNDC10, PRELID3A, IDH2, ZNF227, SNX29,
ABI3, HTR2B, DEF6, LRPAP1, PRDM9, UBR5, TTC3, RD3, CMTM4, PRPF8, SHB, CDCA7L, XPNPEP3, AKAP11, CSTB, TTC13, ENOX1, FTL, H3-5, AP1B1, ABHD2, HEYL, KIAA0232, KIAA0513, IFT52,
LTA4H, MGAT5, DOK2, AMPD2, AGO1, DPY19L3, RAP1A, ZMIZ1, GNB5, HOOK3, MAF, PVALB, KIF24, ZNF561, ABHD15, TM6SF1, ZXDC, PELI2, RGMA, CELSR2, SIK2, SUFU, ABCC5, TUBGCP2, CD9,
CKAP2, KIF20B, RTL6, SLC45A3, PLPPR3, GON7, TIPE1, PHOSPHO1, PRPF38B, DAB2, ZKSCAN3, MYC, OLFML3, TMEM201, CLN3, ABAT, RALGAPA2, KCTD7, LINGO3, HPCAL1, BPTF, VPS13D, CBY1, SLC35B2, PTGR3,
MAP3K3, PTPN22, TACC3, TLR5, ZFP14, KIAA1328, TNFRSF21, TGFB2, GPR34, CHD1L, GASK1B, TGFBR2, AGO2, PTPMT1, ZNF48, SHPK, YLPM1, TPST2, TBC1D22A, GPRIN3, POLR1A, ARRDC2, IFI30, TK2, ANKRD50,
HERC2, MAP2K5, FOXRED2, ZNF570, SOX12, PCM1, OTULINL, MRFAP1L1, CARD9, RCBTB2, CLN8, FFAR4, KLHDC8B, HS3ST2, FRAT2, FTO, GNG7, CD101, ANKRD42, GGTLC2, NUP85, KCNH8, MGAT4B, RTN4RL1, SLC4A7,
NPIPB9, KLHL24, PACS2, ARHGEF9, KLHL36, REPS2, NFXL1, THEM4, DLL1, PRX, GAS7, SPATA7, PARVG, ITGB5, AQR, FXYD6-FXYD2, SRGAP2, APBB1IP, ARHGAP21, UHRF1, PLCXD1, BRI3BP, ATP6V0A1, MYOM1, DGCR6L,
HAUS8, RASA3, TMEM67, SYNE1, ABCB9, CELF6, CALHM2, UBE4B, GPNMB, GAS2L3, PCDHGC3, GPX1, BBS5, CEBPA, SPTLC3, LMO2, GAL3ST4, LDLRAD4, RAD51AP1, EIF4EBP2, B4GAT1, QKI, MPZ, ANTXR1, RBP7,
CSF1R, DOCK10, GALNT8, LGMN, KCNC4, VTI1B, ODF2, ARHGAP35, MIOS, SYK, REV3L, DDX46, KAT6B, QPRT, BAIAP2, RNF166, SMAD5, NDUFB10, DYM, SLC38A7, ZNF511, PTPN11, DRC10, NT5DC2, MYO7A,
PCDHB11, DPEP2, SACS, PCYOX1, MRC1, REDIC1, SLC7A8, GPR82, IMPA2, HSF2, LGR4, RBM33, TMIGD3, ABLIM3, RXRA, LOXL3, LILRB5, PRNP, FBXO16, HGSNAT, DENND11, KCNQ1, CYB5D1, CBL, SHPRH,
PALM, TULP4, GPR155, BRCA1, JMY, SLC19A1, CTNNBIP1, BIN1, FES, CASTOR2, NSMCE3, FAXDC2, HVCN1
